# BRD-A19500257_geldanamycin_LNCAP_3_h_1.11_um

Organism: Homo sapiens
Source: Harmonizome dataset LINCS L1000 CMAP Signatures of Differentially Expressed Genes for Small Molecules
Set type: small molecule perturbation
Association: gene-small molecule associations by differential expression of gene following small molecule perturbation
Measurement: gene expression by L1000 assay

Increased expression (60):
- IGKV4-1 (immunoglobulin kappa variable 4-1)
- CALR (calreticulin)
- COL5A1 (collagen type V alpha 1 chain)
- DDIT3 (DNA damage inducible transcript 3)
- HSPA5 (heat shock protein family A (Hsp70) member 5)
- RAD9A (RAD9 checkpoint clamp component A)
- HERPUD1 (homocysteine inducible ER protein with ubiquitin like domain 1)
- HYOU1 (hypoxia up-regulated 1)
- ARMCX3 (armadillo repeat containing X-linked 3)
- JUN (Jun proto-oncogene, AP-1 transcription factor subunit)
- 1060P11.3
- SFTPA2 (surfactant protein A2)
- JMJD6 (jumonji domain containing 6, arginine demethylase and lysine hydroxylase)
- MUC16 (mucin 16, cell surface associated)
- QPRT (quinolinate phosphoribosyltransferase)
- IGKV1-5 (immunoglobulin kappa variable 1-5)
- CTSE (cathepsin E)
- DNAJB9 (DnaJ heat shock protein family (Hsp40) member B9)
- RPL38 (ribosomal protein L38)
- HSPA6 (heat shock protein family A (Hsp70) member 6)
- CACYBP (calcyclin binding protein)
- HMOX1 (heme oxygenase 1)
- CREB3L2 (cAMP responsive element binding protein 3 like 2)
- PON3 (paraoxonase 3)
- SERPINH1 (serpin family H member 1)
- PACSIN3 (protein kinase C and casein kinase substrate in neurons 3)
- SFTPC (surfactant protein C)
- JCHAIN (joining chain of multimeric IgA and IgM)
- SLC16A3 (solute carrier family 16 member 3)
- PLK2 (polo like kinase 2)
- HSPA8 (heat shock protein family A (Hsp70) member 8)
- SCGB2A1 (secretoglobin family 2A member 1)
- PPP1R15A (protein phosphatase 1 regulatory subunit 15A)
- SLC7A5 (solute carrier family 7 member 5)
- MANF (mesencephalic astrocyte derived neurotrophic factor)
- CLDN10 (claudin 10)
- LTF (lactotransferrin)
- CBLB (Cbl proto-oncogene B)
- KDELR2 (KDEL endoplasmic reticulum protein retention receptor 2)
- HSPH1 (heat shock protein family H (Hsp110) member 1)
- HSP90B1 (heat shock protein 90 beta family member 1)
- EDEM1 (ER degradation enhancing alpha-mannosidase like protein 1)
- HSPE1 (heat shock protein family E (Hsp10) member 1)
- EIF2AK3 (eukaryotic translation initiation factor 2 alpha kinase 3)
- SPATS2L (spermatogenesis associated serine rich 2 like)
- RPL10 (ribosomal protein L10)
- PDIA4 (protein disulfide isomerase family A member 4)
- MZB1 (marginal zone B and B1 cell specific protein)
- IGHD (immunoglobulin heavy constant delta)
- H1-2 (H1.2 linker histone, cluster member)
- HOOK2 (hook microtubule tethering protein 2)
- RPL27A (ribosomal protein L27a)
- BAG3 (BAG cochaperone 3)
- DNAJB1 (DnaJ heat shock protein family (Hsp40) member B1)
- TNNC1 (troponin C1, slow skeletal and cardiac type)
- SDF2L1 (stromal cell derived factor 2 like 1)
- FOLR1 (folate receptor alpha)
- NEAT1 (nuclear paraspeckle assembly transcript 1)
- IGLV2-23 (immunoglobulin lambda variable 2-23)
- CRELD2 (CRELD disulfide isomerase 2)

Decreased expression (43):
- ACSL1 (acyl-CoA synthetase long chain family member 1)
- APOD (apolipoprotein D)
- BBLN (bublin coiled coil protein)
- BCHE (butyrylcholinesterase)
- BCL6 (BCL6 transcription repressor)
- C1R (complement C1r)
- CA12 (carbonic anhydrase 12)
- CEBPD (CCAAT enhancer binding protein delta)
- CXADR (CXADR cell adhesion molecule)
- CXCL14 (C-X-C motif chemokine ligand 14)
- DLD (dihydrolipoamide dehydrogenase)
- EGR3 (early growth response 3)
- GATA3 (GATA binding protein 3)
- GBP2 (guanylate binding protein 2)
- GPM6B (glycoprotein M6B)
- GPX2 (glutathione peroxidase 2)
- HLA-DQB1 (major histocompatibility complex, class II, DQ beta 1)
- IGF1 (insulin like growth factor 1)
- KYNU (kynureninase)
- LMO3 (LIM domain only 3)
- MCM3 (minichromosome maintenance complex component 3)
- NAMPT (nicotinamide phosphoribosyltransferase)
- NDN (necdin, MAGE family member)
- NETO2 (neuropilin and tolloid like 2)
- NFIB (nuclear factor I B)
- NFKBIA (NFKB inhibitor alpha)
- NPY1R (neuropeptide Y receptor Y1)
- PCP4 (Purkinje cell protein 4)
- PCSK1 (proprotein convertase subtilisin/kexin type 1)
- PKIG (cAMP-dependent protein kinase inhibitor gamma)
- PLA2G2A (phospholipase A2 group IIA)
- PRKAR2B (protein kinase cAMP-dependent type II regulatory subunit beta)
- PROM1 (prominin 1)
- PRPF4 (pre-mRNA splicing tri-snRNP complex factor PRPF4)
- PTGDS (prostaglandin D2 synthase)
- RARRES1 (retinoic acid receptor responder 1)
- S100A8 (S100 calcium binding protein A8)
- SOX11 (SRY-box transcription factor 11)
- TFF3 (trefoil factor 3)
- TMSB15A (thymosin beta 15A)
- TNC (tenascin C)
- TOX3 (TOX high mobility group box family member 3)
- TYRP1 (tyrosinase related protein 1)
